Silenced gene: RWDD4
Species: Homo sapiens
Database: CM4AI KOLF21J CRISPRi Gene Perturbation Atlas, Harmonizome

Up-regulated genes (132):
- ZNF888 (zinc finger protein 888)
- PIK3R5 (phosphoinositide-3-kinase regulatory subunit 5)
- TTYH2 (tweety family member 2)
- CD40 (CD40 molecule)
- BGLAP (bone gamma-carboxyglutamate protein)
- ADAMTS13 (ADAM metallopeptidase with thrombospondin type 1 motif 13)
- TNS2 (tensin 2)
- DYRK3 (dual specificity tyrosine phosphorylation regulated kinase 3)
- NRBP2 (nuclear receptor binding protein 2)
- LCN2 (lipocalin 2)
- UST (uronyl 2-sulfotransferase)
- SMN1 (survival of motor neuron 1, telomeric)
- HNRNPK (heterogeneous nuclear ribonucleoprotein K)
- NTM (neurotrimin)
- ZC3H12A (zinc finger CCCH-type containing 12A)
- GORASP2 (golgi reassembly stacking protein 2)
- KLHL32 (kelch like family member 32)
- ZNF432 (zinc finger protein 432)
- NBPF1 (NBPF member 1)
- TIGD5 (tigger transposable element derived 5)
- ABHD13 (abhydrolase domain containing 13)
- DERL3 (derlin 3)
- SPATS2 (spermatogenesis associated serine rich 2)
- RPN2 (ribophorin II)
- SCGB2B2 (secretoglobin family 2B member 2)
- FGFR3 (fibroblast growth factor receptor 3)
- LIMCH1 (LIM and calponin homology domains 1)
- EBLN2 (endogenous Bornavirus like nucleoprotein 2)
- USP6 (ubiquitin specific peptidase 6)
- ITGAM (integrin subunit alpha M)
- ARHGAP15 (Rho GTPase activating protein 15)
- ZBTB47 (zinc finger and BTB domain containing 47)
- DBT (dihydrolipoamide branched chain transacylase E2)
- AGAP9 (ArfGAP with GTPase domain, ankyrin repeat and PH domain 9)
- RGN (regucalcin)
- PEX5L (peroxisomal biogenesis factor 5 like)
- SLCO1B1 (solute carrier organic anion transporter family member 1B1)
- NRXN3 (neurexin 3)
- LINC02798 (long independently transcribed non-coding RNA 2798)
- TUBA4A (tubulin alpha 4a)
- FOXB1 (forkhead box B1)
- ADCK2 (aarF domain containing kinase 2)
- SPOCD1 (SPOC domain containing 1)
- TAP1 (transporter 1, ATP binding cassette subfamily B member)
- ZBED6 (zinc finger BED-type containing 6)
- ETNK2 (ethanolamine kinase 2)
- RHBDL1 (rhomboid like 1)
- LGALS1 (galectin 1)
- CDIP1 (cell death inducing p53 target 1)
- MYH15 (myosin heavy chain 15)
- IL1RAPL2 (interleukin 1 receptor accessory protein like 2)
- RASSF5 (Ras association domain family member 5)
- CCDC146 (coiled-coil domain containing 146)
- SPDYE17 (speedy/RINGO cell cycle regulator family member E17)
- CADM3 (cell adhesion molecule 3)
- PCDHGA6 (protocadherin gamma subfamily A, 6)
- FBXL20 (F-box and leucine rich repeat protein 20)
- CHIC1 (cysteine rich hydrophobic domain 1)
- ANKRD10 (ankyrin repeat domain 10)
- PNMA3 (PNMA family member 3)
- RIIAD1 (regulatory subunit of type II PKA R-subunit domain containing 1)
- NCAPH2 (non-SMC condensin II complex subunit H2)
- PRH1-TAS2R14 (PRH1-TAS2R14 readthrough)
- SLC22A2 (solute carrier family 22 member 2)
- TMEM17 (transmembrane protein 17)
- DTX3L (deltex E3 ubiquitin ligase 3L)
- ZNF563 (zinc finger protein 563)
- LBHD1 (LBH domain containing 1)
- SLC52A2 (solute carrier family 52 member 2)
- TMEM170B (transmembrane protein 170B)
- KCNH1 (potassium voltage-gated channel subfamily H member 1)
- ARFRP1 (ARF related protein 1)
- MCF2 (MCF.2 cell line derived transforming sequence)
- THAP3 (THAP domain containing 3)
- PDE4A (phosphodiesterase 4A)
- RBM11 (RNA binding motif protein 11)
- MIER3 (MIER family member 3)
- EFCAB10 (EF-hand calcium binding domain 10)
- PAK1IP1 (PAK1 interacting protein 1)
- PPP1R3E (protein phosphatase 1 regulatory subunit 3E)
- CUTA (cutA divalent cation tolerance homolog)
- EGR2 (early growth response 2)
- CCDC172 (coiled-coil domain containing 172)
- SEPTIN1 (septin 1)
- MMP19 (matrix metallopeptidase 19)
- PGBD1 (piggyBac transposable element derived 1)
- CAD (carbamoyl-phosphate synthetase 2, aspartate transcarbamylase, and dihydroorotase)
- DDX60L (DExD/H-box 60 like)
- C4orf51 (chromosome 4 open reading frame 51)
- TCTN1 (tectonic family member 1)
- HDAC1 (histone deacetylase 1)
- BTG2 (BTG anti-proliferation factor 2)
- SPAG17 (sperm associated antigen 17)
- PDLIM4 (PDZ and LIM domain 4)
- CRABP1 (cellular retinoic acid binding protein 1)
- COMMD9 (COMM domain containing 9)
- KSR1 (kinase suppressor of ras 1)
- ACTA2 (actin alpha 2, smooth muscle)
- INPP5D (inositol polyphosphate-5-phosphatase D)
- RASSF3 (Ras association domain family member 3)
- UNC5CL (unc-5 family C-terminal like)
- EGFLAM (EGF like, fibronectin type III and laminin G domains)
- ZNF18 (zinc finger protein 18)
- ZSWIM1 (zinc finger SWIM-type containing 1)
- FOXO3B (forkhead box O3B)
- THNSL2 (threonine synthase like 2)
- PDXP (pyridoxal phosphatase)
- HSPG2 (heparan sulfate proteoglycan 2)
- STOM (stomatin)
- CTNNA2 (catenin alpha 2)
- GMPPA (GDP-mannose pyrophosphorylase A)
- EHHADH (enoyl-CoA hydratase and 3-hydroxyacyl CoA dehydrogenase)
- KCTD20 (potassium channel tetramerization domain containing 20)
- CAMKK1 (calcium/calmodulin dependent protein kinase kinase 1)
- GAB1 (GRB2 associated binding protein 1)
- ROBO2 (roundabout guidance receptor 2)
- MINAR1 (membrane integral NOTCH2 associated receptor 1)
- ANK2 (ankyrin 2)
- IL27RA (interleukin 27 receptor subunit alpha)
- SLIT3 (slit guidance ligand 3)
- FAM186B (family with sequence similarity 186 member B)
- PHYHD1 (phytanoyl-CoA dioxygenase domain containing 1)
- NALF2 (NALCN channel auxiliary factor 2)
- TRPC5 (transient receptor potential cation channel subfamily C member 5)
- RETREG1 (reticulophagy regulator 1)
- TNXB (tenascin XB)
- TBC1D9 (TBC1 domain family member 9)
- PPL (periplakin)
- MED26 (mediator complex subunit 26)
- SFRP1 (secreted frizzled related protein 1)
- ALKAL1 (ALK and LTK ligand 1)
- FXYD7 (FXYD domain containing ion transport regulator 7)
